# TGFBR2

Organism: Homo sapiens
Source: Enrichr library LINCS L1000 CRISPR KO Consensus Sigs
Set type: genes differentially expressed after knockdown, knockout, mutation or overexpression of the named gene
Resource: https://maayanlab.cloud/sigcom-lincs/#/Download

Up-regulated or higher (245):
ABCC4, ABCF3, ABCG2, ACSM3, ACTG2, ADAM9, ADGRG6, AFP, AKR1B1, AKR1C1, AKR1C2, AKR1C3, ALDH1A1, ALDH1A3, ALDH3A1, ANPEP, AP2M1, APOB, ARFGAP3, ARG2, ARHGAP22, ARPC1B, ASCL1, ASTN2, B4GALT5,
B9D1, BAMBI, BAX, BCAS3, BCR, BEX3, BEX4, BHMT2, BIK, BSG, BTG2, CAMP, CAV2, CBS, CCL5, CD9, CGA, CHMP6, CHRDL1, CIB1, CIT, CITED2, CKB, CLU, COBL,
COBLL1, COMMD4, COXFA4L2, CRISP3, CRYM, CTNNBL1, CXCL9, CYBA, CYP4B1, DAPK1, DCXR, DIRAS2, DLK1, DMXL2, DNMT3A, DNPH1, DPP4, DUSP1, DUSP2, DUSP5, ENPEP, EPN2, ERBB4, ERG, ESM1,
FABP6, FAM13A, FASN, FGG, FHL1, FN1, FOLR1, FST, FXYD2, G6PD, GAD1, GADD45G, GALNT14, GAPDH, GMDS, GOLGA8A, GPRC5C, GRB7, HACD3, HK2, HLA-B, HLA-C, HLA-F, HLF, HMGB3,
HSPA14, HSPA1A, IDH2, IDH3A, IDI1, IFI44L, IFIT1, IGFBP1, IMP3, IMPA2, INSIG1, INTS3, ISG15, ISG20, ISG20L2, ITM2A, JMJD6, KCNK1, KHK, KIF20A, KLK11, KRAS, KRT13, KRT18, KRT19,
LAPTM4B, LCN2, LGALS2, MAF, MAOB, MAPKBP1, MATN2, MBP, MGAM, MLF2, MORC4, MRPL23, MRPS11, MXRA7, MYB, MYCN, NACC2, NARF, NETO2, NFE2, NHERF1, NKG7, NLGN1, NQO1, NR1H4,
NR4A1, NR4A2, NUCB2, NUSAP1, OAT, P3H2, P4HB, PADI4, PAPSS2, PARP2, PCOLCE2, PDE8A, PDZD8, PDZK1, PEG3, PELI2, PENK, PER1, PFKL, PFKP, PIR, PKD2, PKM, PKP2, PLCB1,
PLPPR1, POLE2, POLR2F, PPCDC, PPP1R16B, PRC1, PRKAR2B, PRKCB, PRP4K, PRPF18, PSMD10, PTK2, PTPRE, PXDN, QPRT, RBM47, RBPMS, REC8, RFNG, RGCC, RHOBTB3, RPP38, RPS4Y1, SCARA3, SCML1,
SERPINB2, SH3BP4, SH3TC1, SIK1, SIX1, SLC22A4, SLC25A13, SLC25A6, SLC2A3, SLC37A4, SLC3A1, SLC47A1, SLCO4C1, SMAD3, SMCO4, SMS, SNCA, SNRPA1, SORBS1, SORL1, SPART, SPR, ST6GALNAC2, STAT1, SYNM,
TAL1, TENT5A, TFPI2, TMED3, TMEM135, TPD52L2, TPI1, TPM2, TRAPPC4, TSPAN12, TSPO, TSPYL5, TUBB6, UBE2G2, UBE2S, UGT2A3, UST, XRCC6, ZFP36, ZNF516

Down-regulated or lower (249):
ADRA2A, GFPT2, ZNF185, FXYD5, GPX2, VDR, GGH, TUBB2B, LAPTM5, MAB21L1, ETHE1, TMEM176B, SPRY2, CH25H, CHRNA1, CD14, EFHD1, SERPINA3, PRRX1, SNAI2, WDR82, RETREG1, SMAD2, ACP2, ZNF274,
DNAJB6, PDLIM3, FAM162A, TFG, ZFP36L2, CTSK, TMEM43, RNASE1, CST6, COL10A1, TWIST1, CDIPT, CTSE, SLC5A6, CXCL3, VAT1, LY86, PI3, PRAME, PLAU, EFNB2, COL1A1, CCL19, TPST2, PLAUR,
PMEPA1, PTPRD, TGFBI, ST6GALNAC5, TMEM176A, MYBPC1, MAB21L2, CX3CR1, LEFTY1, TDO2, TLK2, LEF1, SDC2, F13A1, SLC26A3, PBX3, PTX3, DAXX, KCNN4, CEMIP, MEOX2, C1R, IGFBP5, RND3, HGSNAT,
FILIP1L, DRC9, ACP5, PTGER4, CLIC3, TRAT1, AGT, TP53BP2, COL6A1, IKZF1, ACOT13, SDC1, SERPINB5, COL15A1, SERPINA5, SLC30A1, MRC2, RUBCNL, RIPOR2, AMIGO2, EMP1, MCCC2, TMEM70, MS4A6A, CLIC5,
ABL1, CXCL12, NPIPB3, MT1M, PLA2G2A, MSL1, KRT6B, LGALS4, GPR37, CXCL13, SFRP4, POPDC3, HOXC6, LSM5, SKAP2, AIM2, ADAM28, PTGDS, LUM, PTGIS, FMOD, LMCD1, HEG1, DUSP7, MFAP4,
SATB2, MAP7, AOC1, FZD7, SLC35D1, EPHB2, PCOLCE, RGS2, INHBB, ECM2, NRN1, CADM1, MLLT11, GLUL, RTN1, KRT81, MFAP2, RELB, PPA1, GAP43, KIFAP3, DSC2, CEACAM5, GNAS, NOX1,
PLXNA1, GPM6B, VSNL1, SELENOP, SERPING1, TLE4, GREM1, HIRA, POSTN, PMP22, KIF5C, SLC39A8, AGTR1, ISLR, LAMC2, FCGBP, TPM1, FGF9, SFN, HEPH, OLFML2B, RHOH, ADAMTS5, MKNK1, RASA4,
TM9SF3, NNMT, AQP1, C1S, CLTB, CA2, CIAPIN1, LRRC15, AEBP1, SPTAN1, NPRL2, CCL21, PTPRK, SULF1, IRF8, PLXNC1, PAK4, STK38L, INPP4B, GTF3A, IGFBP4, SLC39A14, GLIPR1, COL6A2, SCD5,
SHQ1, APLNR, PRSS3, CHN1, MICAL2, DHDDS, CXCL14, GPA33, DNAJA3, CHPT1, PALLD, COL11A1, THBS2, TRAPPC3, KRT7, ASPN, HOPX, COL3A1, COL5A2, TCTN2, TXNIP, COQ8A, SLC38A2, PUM1, MYO1B,
IL13RA2, CFI, MXRA5, KBTBD2, LRRN3, COL4A2, DNASE1L1, NPY1R, COMP, KRT23, CD36, PLAGL1, ACSF2, FAP, OSBPL3, COL5A1, KLHL9, IL6, DMAC2L, DCN, PMAIP1, AREG, OLFML3, CDC42
